Organism: Homo sapiens
Source: Enrichr library LINCS L1000 Chem Pert Consensus Sigs
Set type: genes differentially expressed after treatment with a drug or compound
Resource: https://maayanlab.cloud/sigcom-lincs/#/Download

Up-regulated or higher (249):
SCGN CENPE TUBB2A IGFBP5 AKR1B10 IPO9 MICALL2 DDX21 HELLS HMGCS1 SPRR2B FBN2 ALB SLC6A3 FGFR3 AMPD2 LYST RTN2 CES2 PDZK1 INAVA CPB1 TSNAX NR4A1 SLC47A1
TMEM165 MTR PYGM BHMT2 CDA PPP1R1A APOB RBP4 CLEC2B SOX11 TGFA MEOX2 FBXO11 CYP21A2 SNRPG SHOX2 KRT16 ENAH CAPN15 ZIC1 PPIF NQO2 HSPB8 TBC1D9 PCLAF
TRIB2 SPRR1A SERPINA1 CD55 SIRT3 GALNT6 ANKRD11 CRYAB TNFAIP6 HIP1R PHLDA1 MFSD12 MMP1 COX7B BIN1 NOTCH2NLA GSTA1 IFRD2 PRDX2 SLCO4C1 DZIP1 KIF20A HAL RHOB KDM6B
TMEM45A CDK14 SUSD5 RUFY3 HMGN3 LYN NUSAP1 SPAG5 P3H2 TSC22D2 KLHL41 GPR137B KIF14 MSRB1 IL36G DSG1 PLEKHM1 CRABP2 LCN2 NEMP1 MGAM TMSB15A GNG11 NR1H4 DSG3
KCNE4 EIF1AX RRP12 SRM GC IRX5 SERPINB4 GOLGA8H KCNJ16 DDX39A GLS MYOM1 PKM SGK1 IL11 CHD9 MIA ALDH4A1 DLK1 TMEM131L LRP2 GBA3 SLC16A4 DPYS CDH2
BMP2 RRM2 ARMCX1 BBOX1 PLAT ASPM FGF14 CSPG4 LEPROT TIMP3 NPTX2 APOC3 RASGRP1 TNFSF10 AKAP7 VNN1 CLCA2 VPREB3 ANPEP ANXA4 IFITM3 ENPEP IL1RN HOMER3 SIX1
ALDOB PF4 RASGRP2 SACS CAP2 KRT17 S100A2 CYTL1 SERPINB3 CALML5 NDFIP1 TNFRSF25 MAFB KLF2 SLC2A2 SPART SMPDL3A ARMCX2 LSM5 HOXC10 TNC POSTN FIS1 FXYD2 SLC37A4
SPRR1B LGR4 GATM SRGAP2 CCNE1 CITED2 FABP7 PDLIM7 PPP2R3A CD74 ASPA PNMA2 CPE PRKAR2B ECHDC3 CXCL14 ABHD6 FZD2 CALML3 ISYNA1 TROAP SERPINB2 BEX1 TTR IMPA2
MAST4 KRT14 CRCT1 LYPD1 LRRC17 ROBO1 ALDH8A1 GAS1 SLC17A3 PLK2 ABCC4 MAMLD1 PPBP XCL1 APOA1 E2F2 NR4A2 DSC1 CRP NLGN1 SLC7A9 TOR1A IPO13 JUND PFKM
HMG20B SUPV3L1 WT1 PRSS1 SNAP25 PLK1 STUB1 UGT2A3 ZBTB20 GOLGA8A KRAS CIT AQP3 G3BP1 LGALS2 PAX5 TUBA4A PDZK1IP1 RCBTB2 DEFB1 SLC3A1 NTS AZGP1 PEG10

Down-regulated or lower (248):
ABCG2 ACKR1 ACSL5 ACTA2 ACTG2 ADAMDEC1 ADAMTS1 ADH1B ADIRF ADO AGR2 ALCAM ANKRD28 ANOS1 APLP2 AQP4 ARL4A ATG3 ATP6AP1 ATP6V1C1 ATXN1 BCAS1 C2 CADM1 CALCOCO2
CAMK2N1 CCL13 CCL18 CD163 CD200 CD34 CD9 CD99 CDC42SE1 CERS6 CFD CH25H CHI3L1 CHPT1 CLIC2 CLIC5 CNOT4 COL4A6 COLEC12 CPT1A CRIP1 CTNNB1 CXADR CXCL3 CXCL5
CYFIP1 DACH1 DCN DDX3Y DEPTOR DHRS7 DLST DNAJC7 DPYSL2 DPYSL3 DUSP10 EBAG9 EFEMP1 EHF EIF1AY EIF2S3 ELF5 ELP5 ENO2 EPB41L4B EPCAM ERAP2 ERMP1 ESD ESRP1
ETHE1 EXPH5 F13A1 FABP4 FAM107A FAR2 FCGBP FERMT1 FKBP5 FTH1 FUCA1 FXYD3 FXYD5 FZD5 GADD45B GALNT3 GANAB GAS6 GASK1B GDE1 GJA1 GLUL GPA33 GPM6B GPX2
GRHL2 HEPH HILPDA HIRA HS2ST1 HSD17B4 HSD17B6 ICA1 IGF1 IL20RA IQCK IQGAP1 IRF6 ITGB4 ITPR1 KCNQ1 KDM5D KRT19 KRT8 LAMC2 LAMP3 LCK LEFTY1 LEPR LGALS3
LGALS9 LIMK2 LMO4 LPAR1 LTBP2 LTF LY75 LZTFL1 LZTS3 MAGI2 MAN1C1 MAOA MAP7 MARCO MED6 MEF2C METRN MFHAS1 MLPH MMP12 MMP7 MT1F MTERF3 MYB MYCL
MYH11 MYO1D MYO5C NAT1 NEBL NOX1 NPDC1 NR3C1 NT5E NUPR1 OVOL2 P4HTM PCDH9 PCGF2 PDE2A PHF20 PKP2 PLA2G7 PLEK2 PLEKHF2 PLS3 PODXL PPARG PPID PPL
PPM1H PPP2R2A PRELP PROM1 PSCA PSMF1 PTCH1 PTDSS1 PUF60 RAB25 RAB40B RARRES1 RBBP4 RFC5 RFTN1 RMND1 RPH3AL RPL39L RPS4Y1 RPS5 RPS6KA2 RSL1D1 SAT1 SCAMP1 SCNN1A
SCYL2 SCYL3 SDC2 SELE SELENBP1 SELENOT SERINC5 SERPINE2 SFRP4 SH3YL1 SIAH2 SIM2 SLC12A2 SLC12A8 SLC15A2 SLC39A14 SLC39A4 SLC39A8 SORL1 SPTBN1 SSBP2 SSR3 STEAP1 STT3A SYT17
TAP1 TCIM TENT5A TFF1 TIMM9 TMC5 TMOD3 TMPRSS2 TMPRSS4 TNS3 TOX3 TPD52 TRAPPC6A TRIM16 TRIM36 TSPAN7 TSPAN8 UBR5 UBXN7 USP7 XPO7 ZBTB38 ZFP36L2

Gene set: Prasugrel
